Organism: Homo sapiens
Source: Harmonizome dataset CM4AI KOLF21J CRISPRi Gene Perturbation Atlas
Set type: gene perturbation
Association: gene-gene perturbation associations by differential expression of gene A following perturbation of gene B
Measurement: gene expression by RNA-seq

Increased expression (220):
KLK6, PIGZ, PSORS1C1, KASH5, SLC6A12, TPPP3, SOST, OR10A2, CXCL13, PCDHGB3, GABRD, HUS1B, XCR1, OAZ3, TMPPE, CHRNB2, NACA2, PTGER2, LRRC66, BHLHE40, LOC114841035, CLEC19A, KLHDC1, H3C13, CCDC17,
TBC1D26, LHFPL7, FMNL3, SCG2, TREM2, LOC390937, P2RY6, EQTN, RNF151, WEE2, CEMP1, HLF, TMEM212, SLC22A11, TAS2R5, PI16, PLXNB3, TAL2, MYOM3, GIMAP5, SLC23A3, FAM221B, STRA8, UBA7, GABRA4,
FOLR2, OR51G2, MUC5B, TMEM176A, MAGEA2, MILR1, GBP4, PDZD9, SKOR2, CLEC5A, RS1, LOC124906892, ITPRID1, H2AP, DIPK1C, CIROP, TBXT, H2BC1, ELFN2, AVPR1A, CNNM1, MAJIN, DEFB131A, COXFA4L3, SPMAP1,
CIMAP2, CIROZ, SPMAP2, TMEM238L, MINDY4B, MYMK, PEAK3, MGAT4D, ACER1, RHCG, PRR4, NPFF, KCNT1, LOC124901872, RUNX3, GDF7, TFEC, ULBP1, OR8D4, CCR3, CDKN2A, UGT2B7, SH3BP5, DLK2, SOAT2,
GDF6, PNPLA1, PLEK2, SBSN, CELA2A, KLHL30, NIPAL4, KLK14, GCNT3, HSPB7, SAMD7, PRSS55, PRR35, PLGLB2, NUTM2F, POU3F2, SCNN1B, PPEF2, FUT6, PDCD1LG2, FCRL2, MLC1, RGCC, DHH, MUC17,
DNA2, TCTN2, CPA5, CEBPE, GP2, TREH, LCNL1, ERICH4, AKR1B15, KCNK9, LRRC46, ENTPD8, DRD2, TTBK1, CLEC7A, PPY, DUOXA1, SERPINB8, SMCO3, F2RL2, NWD2, LAMB4, GOLGA8H, TMC2, MYO1A,
GOLGA8R, CAPS, PDK4, MMP20, HBZ, WNT8B, PNOC, SPATA16, RASGRF1, SLC6A20, DMRTC1, OR5B2, FOXP3, RGS4, HMGB4, MSANTD1, GNB2, TMEM89, FAIM2, CD38, IRX4, ADAP1, OR13G1, DUSP16, SNAP25,
DAPK1, EEF1A2, ANAPC4, LMO4, ADGRG3, IQCJ, H4C6, ADAMTS18, ZFP28, SACK1B, FAM53A, CDADC1, CCDC92, TRPC5OS, DYNLRB1, PCDHGB5, SH2D3C, PDE3A, ACOT6, ENTREP2, SVIL, PATJ, SUPT7L, WHAMM, CLK4,
RBM4, SIGIRR, CCNI, DVL1, ZNHIT2, ECSIT, FHL2, GBA2, ZFP2, ZRANB1, GPSM3, GPR176, C19orf18, TNKS, RAB33A, RTEL1, SART3, MAP3K9, ZNF266, SPOCK3

Decreased expression (103):
- KCNH6 (potassium voltage-gated channel subfamily H member 6)
- SULT1C4 (sulfotransferase family 1C member 4)
- SCARA5 (scavenger receptor class A member 5)
- CLDN18 (claudin 18)
- DUSP9 (dual specificity phosphatase 9)
- RXFP1 (relaxin family peptide receptor 1)
- LY75 (lymphocyte antigen 75)
- ELF4 (E74 like ETS transcription factor 4)
- PLA2G4B (phospholipase A2 group IVB)
- GJA5 (gap junction protein alpha 5)
- CCDC152 (coiled-coil domain containing 152)
- ZNF98 (zinc finger protein 98)
- CD80 (CD80 molecule)
- TICAM1 (TIR domain containing adaptor molecule 1)
- CCNE1 (cyclin E1)
- TUBB1 (tubulin beta 1 class VI)
- HES4 (hes family bHLH transcription factor 4)
- MUC6 (mucin 6, oligomeric mucus/gel-forming (gene/pseudogene))
- ANKRD26 (ankyrin repeat domain 26)
- NDUFB5 (NADH:ubiquinone oxidoreductase subunit B5)
- TRIM33 (tripartite motif containing 33)
- BTN1A1 (butyrophilin subfamily 1 member A1)
- SIK1 (salt inducible kinase 1)
- LRRC38 (leucine rich repeat containing 38)
- MGME1 (mitochondrial genome maintenance exonuclease 1)
- HELB (DNA helicase B)
- GDA (guanine deaminase)
- CHST10 (carbohydrate sulfotransferase 10)
- TSPAN8 (tetraspanin 8)
- TMEM196 (transmembrane protein 196)
- SLC2A2 (solute carrier family 2 member 2)
- TCERG1L (transcription elongation regulator 1 like)
- LORICRIN (loricrin cornified envelope precursor protein)
- H2BC3 (H2B clustered histone 3)
- H3-7 (H3.7 histone (putative))
- LPCAT1 (lysophosphatidylcholine acyltransferase 1)
- ITGAL (integrin subunit alpha L)
- CXCR2 (C-X-C motif chemokine receptor 2)
- CMKLR1 (chemerin chemokine-like receptor 1)
- SP140 (SP140 nuclear body protein)
- WFDC1 (WAP four-disulfide core domain 1)
- SLC52A1 (solute carrier family 52 member 1)
- RANBP3L (RAN binding protein 3 like)
- TMEM38A (transmembrane protein 38A)
- HAL (histidine ammonia-lyase)
- SSB (small RNA binding exonuclease protection factor La)
- NPIPB7 (nuclear pore complex interacting protein family member B7)
- UBALD1 (UBA like domain containing 1)
- PRKCH (protein kinase C eta)
- TMEM106B (transmembrane protein 106B)
- GABRG2 (gamma-aminobutyric acid type A receptor subunit gamma2)
- PCOLCE (procollagen C-endopeptidase enhancer)
- PARN (poly(A)-specific ribonuclease)
- BLCAP (BLCAP apoptosis inducing factor)
- ERCC6 (ERCC excision repair 6, chromatin remodeling factor)
- CLCN4 (Cl-/H+ antiporter 4)
- SFXN5 (sideroflexin 5)
- SDCCAG8 (SHH signaling and ciliogenesis regulator SDCCAG8)
- ZNF326 (zinc finger protein 326)
- ATM (ATM serine/threonine kinase)
- FANCI (FA complementation group I)
- MN1 (MN1 proto-oncogene, transcriptional regulator)
- POLR1G (RNA polymerase I subunit G)
- DHCR24 (24-dehydrocholesterol reductase)
- TMEM69 (transmembrane protein 69)
- MBOAT4 (membrane bound ghrelin O-acyltransferase MBOAT4)
- LRRC3 (leucine rich repeat containing 3)
- CDH24 (cadherin 24)
- PCDHGA5 (protocadherin gamma subfamily A, 5)
- RBM46 (RNA binding motif protein 46)
- LGALS3 (galectin 3)
- GPR156 (G protein-coupled receptor 156)
- KIF20B (kinesin family member 20B)
- CYP3A5 (cytochrome P450 family 3 subfamily A member 5)
- UBE2D3 (ubiquitin conjugating enzyme E2 D3)
- NDUFA13 (NADH:ubiquinone oxidoreductase subunit A13)
- CNRIP1 (cannabinoid receptor interacting protein 1)
- ASF1B (anti-silencing function 1B histone chaperone)
- ZNF486 (zinc finger protein 486)
- ADAM19 (ADAM metallopeptidase domain 19)
- NLE1 (notchless homolog 1)
- FMR1 (fragile X messenger ribonucleoprotein 1)
- HDHD3 (haloacid dehalogenase like hydrolase domain containing 3)
- CDC42 (cell division cycle 42)
- TSPEAR (thrombospondin type laminin G domain and EAR repeats)
- DRC3 (dynein regulatory complex subunit 3)
- PCDH18 (protocadherin 18)
- B3GNT4 (UDP-GlcNAc:betaGal beta-1,3-N-acetylglucosaminyltransferase 4)
- COL8A1 (collagen type VIII alpha 1 chain)
- POLR2D (RNA polymerase II subunit D)
- ITM2A (integral membrane protein 2A)
- FAM8A1 (family with sequence similarity 8 member A1)
- GRN (granulin precursor)
- DYNLT2 (dynein light chain Tctex-type 2)
- PLA2G3 (phospholipase A2 group III)
- PBRM1 (polybromo 1)
- CASTOR2 (cytosolic arginine sensor for mTORC1 subunit 2)
- SLC12A6 (solute carrier family 12 member 6)
- RPLP2 (ribosomal protein lateral stalk subunit P2)
- PLPPR2 (phospholipid phosphatase related 2)
- MYO5A (myosin VA)
- CAMLG (calcium modulating ligand)
- FBLN2 (fibulin 2)

Gene set: SPDEF
SAM pointed domain containing ETS transcription factor. The protein encoded by this gene belongs to the ETS family of transcription factors. It is highly expressed in the prostate epithelial cells, and functions as an androgen-independent transactivator of prostate-specific antigen (PSA) promoter. Higher expression of this protein has also been reported in brain, breast, lung and ovarian tumors, compared to the corresponding normal tissues, and it shows better tumor-association than other cancer-associated molecules, making it a more suitable target for developing specific cancer therapies. Alternatively spliced transcript variants encoding different isoforms have been found for this gene. [provided by RefSeq, Nov 2011] (NCBI Entrez Gene Database, 25803)
